# A549 FLAVOPIRIDOL HCL 1ΜM 24H

Organism: Homo sapiens
Source: Enrichr library Sciplex Drug Perturbation Signatures 2025
Set type: genes differentially expressed after treatment with a drug or compound
Resource: https://jaspar.elixir.no/

Up-regulated or higher (499):
ABCC1, ABCG2, ABTB3, ACADSB, ACTG1, ACTN1, ACTN4, ACTR10, ACTR2, ADAM10, ADIPOR2, ADISSP, ADNP, AGO2, AGR2, AHR, AKAP13, AKR1B1, AKR1B10, AKR1C1, AKR1C3, ALDH1A1, ALDH2, ALDH3A1, AMOTL1,
ANAPC16, ANXA1, ARGLU1, ARHGAP17, ARHGDIA, ARL6IP1, ARPC4-TTLL3, ARPP19, ARSJ, ATIC, ATP5F1B, ATP6V1A, ATXN2, B2M, B4GALT1, BAZ2A, BAZ2B, BCAP29, BCL2L1, BIRC5, BRD10, BTAF1, C5, CALD1, CAMK2N1,
CAPNS1, CAPZA1, CARMIL1, CASC3, CAVIN1, CCND1, CCNI, CCSER2, CCT2, CCT4, CCT7, CD151, CD81, CDK6, CENPP, CEP135, CHLSN, CHORDC1, CHST11, CLIP1, CLMP, CLPTM1, CLSPN, CNDP2, CNKSR3,
CNTNAP3, COA1, COASY, COX4I1, COX5B, COX6A1, COX7C, COX8A, CPLX2, CREB3L2, CRY1, CSNK1G1, CTNNA2, CTSD, CUEDC1, CUX1, CWF19L1, CXXC1, CYB5D2, CYRIB, DAD1, DDTL, DDX1, DDX17, DDX39B,
DDX56, DENND1A, DHDDS, DHX35, DIAPH1, DLG1, DNAJC16, DNAJC7, DNM1, DNMT1, DSG2, DYNC2H1, EDF1, EGFL7, EHBP1, EIF3B, EIF4B, EIF4G1, EIF4G2, EMC10, EML1, ENO1, ENOX2, ESF1, ETHE1,
EXOC4, EXOSC5, EXT1, EZR, FAM168A, FBXL20, FBXO42, FHIT, FKBP1A, FKTN, FLNA, FLNB, FLOT1, FOXN2, FOXP1, FOXRED2, FRYL, FTL, FUBP1, FUBP3, FXN, FZD6, GAPDH, GART, GATAD2B,
GDA, GFOD1, GINS4, GLI2, GLIS3, GLS2, GNAL, GNG12, GNPDA1, GRB2, GRIN2B, GRINA, GSK3B, H3-3B, HADHA, HDAC4, HDGF, HDLBP, HECW1, HERC1, HIPK2, HM13, HNRNPUL1, HSBP1, HSP90AA1,
HSPH1, ICE1, IDS, IFFO2, IFT74, IKBIP, IKBKB, IL15, INO80, INPP4B, INTS4, INTU, IP6K2, IQGAP2, JADE3, JAK2, JUP, KANK1, KANK2, KANSL1, KANSL3, KATNBL1, KDELR1, KDM2A, KDM4C,
KDM5B, KIDINS220, KIF20B, KIF5B, KIRREL1, KLF12, KLF5, KLHL23, KPNB1, KRT18, KRT7, KRT8, KRT81, KSR2, LAMP2, LAMTOR2, LARP1, LDAH, LGALS3BP, LIN7A, LLGL2, LMNA, LPP, LRCH3, LRIG1,
LRP1B, LRPAP1, LUZP1, MAGI3, MAML2, MAP2K5, MAP3K1, MASTL, MAVS, METTL15, METTL9, MGAT4B, MGST1, MGST3, MMS19, MORC4, MORF4L1, MORF4L2, MPG, MRPL13, MRPL41, MRPS21, MRPS27, MRTFA, MSI2,
MTF2, MTFMT, MYH10, MYL6, MYO1B, MYO5A, NACA, NBAS, NBEA, NBEAL1, NCOA7, NDUFS6, NOA1, NPTN, NPTXR, NQO1, NR1H2, NR2C1, NUAK2, NUCKS1, NUDT5, OAZ1, OXSR1, P4HB, PABPC1,
PALLD, PANK3, PARK7, PATJ, PBX1, PCLAF, PCSK6, PCSK7, PCYOX1, PDIA6, PDSS2, PECR, PERP, PFN1, PGRMC1, PGRMC2, PHKG2, PIK3C2A, PIKFYVE, PILRB, PIP4K2A, PKM, PKP4, PLCH1, PLD3,
PLD5, PLEC, PLEKHA6, PLOD1, PLP2, PLS3, PNPLA8, POLR2E, POLR2L, POLR3A, POTEF, PPA1, PPP6R3, PRAG1, PRDM2, PRDX1, PRICKLE3, PRKCA, PRKCH, PSMA1, PSMB1, PSMB7, PSMC4, PSMD1, PSMD8,
PSMD9, PTMA, PTMS, PTPRM, PUS7, PWWP2A, PYGB, R3HDM2, RAB5A, RACK1, RAI1, RAN, RASA2, RBFOX2, RBFOX3, RBM14-RBM4, RBM3, RBM33, RBM6, RBM8A, RCAN2, RESF1, RILPL1, RNF103-CHMP3, RNF4,
RNPS1, RPL10A, RPL13A, RPL15, RPL19, RPL23A, RPL28, RPL30, RPL35, RPL35A, RPL37, RPL37A, RPL39, RPL4, RPL8, RPLP1, RPLP2, RPN1, RPS11, RPS13, RPS14, RPS15, RPS16, RPS17, RPS18,
RPS19, RPS2, RPS21, RPS23, RPS27A, RPS29, RPS3, RPS3A, RPS5, RPS6, RPS6KA3, RPS9, RREB1, RSL1D1, RSRC1, RTTN, RYBP, RYR1, S100A10, S100A4, S100A6, SBF2, SCAF1, SDCCAG8, SEM1,
SEPTIN11, SERPINB9, SERPINE1, SERTAD2, SETD7, SHANK2, SHC1, SHMT2, SIK3, SKP1, SLC25A12, SLC27A2, SLC29A2, SLC2A13, SLC38A10, SLC7A7, SMC5, SMG6, SMIM14, SNRPA1, SNW1, SPG11, SPTBN1, SPTLC2, SRPK1,
SSH1, SSR1, ST3GAL5, STIL, STK24, STOM, STRBP, STT3B, STX10, STX8, SUMF1, SUPT6H, SYCP2, SYNE2, SYT17, TAF3, TANC2, TAOK1, TBC1D9, TBCA, TBL1XR1, TCF12, TEAD1, TFDP2, TFPI2,
TFRC, THRAP3, TKT, TLK1, TLN1, TM4SF4, TMBIM6, TMEM168, TMEM223, TMEM230, TMEM41B, TMOD3, TMX1, TNPO1, TOM1L2, TOP1, TRAM1, TRIM28, TRPM4, TUBA1C, TUBB, TUBGCP2, UBA1, UBAC2, UBR2,
UBR5, UHMK1, UNC93B1, USP9X, VAMP2, VCF1, VCL, VEZT, VIM, VPS72, WASHC2A, WASHC5, WWC1, XPO7, YES1, YIPF4, YWHAB, ZC3H15, ZC3H3, ZDHHC5, ZEB1, ZMAT4, ZNF148, ZNF518A

Down-regulated or lower (500):
ABCC2, ABCC3, ABHD3, ACACA, ACBD6, AFG2A, AGO3, AHI1, AKAP12, AKAP9, AKR1C2, AKT3, ANKRD27, ANKRD52, ANXA2, ANXA4, AOPEP, AP1G1, AP2A2, AP3B1, APBB2, APP, ARFGEF1, ARFIP2, ARHGAP26,
ARHGAP32, ARHGEF11, ARID4B, ARL15, ARL4C, ARMC1, ASAP1, ASPM, ATP2A2, ATP2B1, ATP8B1, ATRX, ATXN1, ATXN10, ATXN7L1, AUTS2, AVL9, BAIAP2L1, BCAS3, BCL11B, BICD1, BIRC6, BMPR1B, BMPR2, BNIP2,
BRCA1, BRWD1, BTBD2, C2CD3, CA12, CAB39, CCDC12, CCDC91, CD46, CD63, CDC42SE2, CDK12, CEACAM6, CEP170, CEP350, CERS6, CHD4, CHD7, CHD9, CHKA, CKAP4, CLASP1, CLCN3, CLIP2, CLNS1A,
CLTC, CLU, CMIP, CNNM2, CNTN1, CNTNAP3B, COL5A2, COMMD1, COP1, COPB1, CP, CPEB2, CPLANE1, CPSF7, CPT1A, CRIM1, CRK, CSGALNACT1, CSNK2A2, CSPP1, CSTPP1, CTBP2, CTNNA1, CXCL5, CYP20A1,
CYP4F3, DAPK1, DBF4B, DCAKD, DCBLD2, DENND4C, DGKD, DGKH, DHX29, DIAPH2, DICER1, DIP2C, DIS3L2, DLGAP4, DNAJC1, DNM1L, DNPEP, DUSP16, DUSP4, DYNC2I1, ECE1, EDARADD, EEF1D, EEF2K, EFNA5,
EFTUD2, EGLN1, ELF3, EML4, ENTPD4, EPN2, EPS8, ERBB3, ERN1, ERRFI1, ETFA, ETV4, EVI5, EXOC6, EXOC6B, FAF2, FAM107B, FAM193A, FAM20B, FAM222B, FBH1, FBXO17, FCHSD2, FDPS, FGD6,
FSTL4, FUS, FUT8, G3BP1, GBE1, GCNT2, GCNT3, GIT2, GLG1, GPC1, GPCPD1, GPR39, GPRIN3, GRAMD1A, GRAMD1B, GTF2I, HECTD4, HIBADH, HIP1, HIPK3, HLA-E, HMGB1, HOMER2, HP1BP3, HSD17B11,
HSP90AB1, HSPB1, ID3, IGBP1, IGF2BP3, IL1R1, IMMP2L, IPO7, IQCE, IQGAP1, IRF2BP2, IRS2, ITGB1, ITGB1BP1, ITGB5, ITPKC, ITPRIPL2, JARID2, KIAA0319, KLF3, KMT2A, L2HGDH, LAMA5, LASP1, LDHA,
LGALS12, LGR4, LIMCH1, LIMS1, LMBR1, LMTK2, LOC102724023, LOC112694756, LONP2, LPAR1, LPGAT1, LRCH1, LRP6, LSM14A, LUC7L3, LYN, MAN2A1, MAP3K20, MAP3K21, MAP4, MAP4K4, MAPK10, MBNL1, MBTPS1, MED13,
MEF2D, MEGF9, METTL16, MIA3, MKLN1, MLLT10, MLPH, MPZL1, MRPS35, MRTFB, MTDH, MTMR12, MTMR3, MTUS1, MUC5AC, MUC5B, MUSK, MVP, MYO10, MYO1D, MYO1E, NAA25, NACC1, NCOA6, NCOR2,
NEMF, NEO1, NF1, NFAT5, NFIA, NIBAN2, NIPBL, NPAS2, NR3C1, NRG1, NT5C3A, NTN4, NUFIP2, NUP62, NUP98, OPHN1, OSBPL8, OSBPL9, OSGIN2, PACS1, PAFAH1B1, PARD3, PARD3B, PCCA, PCDH9,
PCDHB16, PCMTD1, PCNX2, PCSK5, PDE3A, PDE4D, PDE7B, PDLIM5, PDPR, PDXDC1, PEX14, PFKFB3, PHF21A, PHGDH, PHKA2, PICALM, PIGL, PLCB1, PLCB4, PLEKHH2, PM20D1, PMEPA1, POLK, PPFIA1, PPP1CA,
PPP1R12A, PPP1R13B, PPP4R3A, PPP6R2, PRKAG1, PRKCE, PRKD2, PRKDC, PROCR, PRRC2B, PRRC2C, PSPC1, PTBP1, PTGES2, PTPN3, PTPN9, PTPRJ, PTPRK, QSER1, R3HCC1L, RAB10, RAB22A, RAB2A, RAB40C, RAB7A,
RABEP1, RABGAP1, RALGAPA1, RALGAPA2, RAPH1, RARRES1, RBBP8, RBM15, RBM39, RBM47, RC3H1, RCC1, RDH10, RDH11, RERE, RHBDD1, RHEB, RHPN2, RNF111, RNF145, RNF149, RNF213, RNF216, RNF41, ROBO1,
ROCK1, ROCK2, RPN2, RPS24, RPS6KC1, RRBP1, RUNDC1, S100PBP, SAMD4B, SCMH1, SEMA3C, SEPTIN9, SETD5, SETX, SGO2, SHLD2, SIPA1L1, SIPA1L3, SLC12A2, SLC20A2, SLC25A13, SLC25A2, SLC35D2, SLC35F3, SLC38A1,
SLC39A14, SLC71A2, SLMAP, SMAD3, SMAD5, SMARCC2, SMC3, SMG1, SMOX, SND1, SNRNP70, SOS1, SPPL2A, SPPL3, SQLE, SREBF2, SRGAP1, SRPK2, STAG2, STAMBP, STAT3, STAU1, STIM1, STOX2, SUCLG2,
SURF4, TACC2, TACC3, TAF15, TALDO1, TANGO6, TASOR2, TATDN1, TAX1BP1, TBC1D20, TBC1D4, TBC1D5, TBC1D8, TBCE, TBL1X, TENT4B, TET3, TFAP2A, TFPI, TGFB1, TGFBR2, THOC2, THSD4, THSD7A, TMCC1,
TMEM123, TMEM131, TMEM87A, TNFRSF10B, TNKS, TNPO3, TNRC6B, TPD52, TPM3, TPR, TRA2A, TRAF3, TRIM24, TRIP12, TRPM7, TSG101, TSKU, TTC1, TTC28, TTC7B, TULP4, TXNDC11, TXNDC12, TXNRD1, UBA2,
UBAP2, UBB, UBC, UBE2G1, UBE2H, UBE2K, UBE4B, UBL4A, UBN1, UBR3, UBR4, UGDH, UHRF2, UPF3B, URI1, USP22, USP24, USP25, USP32, USP34, USP4, USP40, USP6NL, USP8, VASP,
VCP, VMP1, VPS13B, VTI1A, WDR43, WDR70, WNK1, WRN, XPOT, XRN1, YME1L1, YWHAZ, ZBTB20, ZBTB35, ZC3H14, ZC3H18, ZC3HAV1, ZFAND6, ZKSCAN1, ZMYM2, ZMYND8, ZNF367, ZNF609, ZNF644, ZRANB3
